Organism: Homo sapiens
Source: Harmonizome dataset LINCS L1000 CMAP CRISPR Knockout Consensus Signatures
Set type: gene perturbation
Association: gene-gene associations by differential expression of gene A following perturbation of gene B
Measurement: gene expression by L1000 assay

Increased expression (250):
GAPDH, RPS4Y1, ALOX5, SNCA, PRAME, COQ8A, SERPINA1, EIF1AY, LYZ, SCD, SYNM, PRKCA, DCXR, KDM5D, RPS5, DES, SLC6A8, PLK1, C1QB, REG1A, NRN1, ACP3, DMBT1, DEFA5, RBM34,
GPI, NIBAN1, SRPX, VSIG4, C1QA, SMTN, TIMM9, MT1G, AQP1, DMD, ANPEP, JMJD6, NPY, LMO3, CCNF, PLTP, SLC7A1, ENO2, GYG1, SAMSN1, TIMM22, GSTM3, FLOT2, KCNMB1, MYBPC1,
DHCR24, NDRG1, NCAPD3, SYNGR3, DBN1, PSIP1, EIF3L, REG3A, WFS1, TCN1, TMEM214, ZNF589, AK4, OGFOD3, HYOU1, F12, ACACA, IMPDH2, TECR, TYROBP, ABCC4, GLB1L2, DEFA6, NKX3-1, GLUD1,
TGFB1, TGFB1I1, SRGN, HAMP, MT1H, MYBL2, CNDP2, TEAD4, LYVE1, KLK3, GLB1, VWF, ARPP19, CD320, UNC119B, TFF3, PDE2A, BCHE, TAF15, GAA, SEC16A, NPTX1, PCP4, GARRE1, ACAT2,
VPS72, RPL36, RPL29, NKG7, PENK, BACE2, OLFM4, SLC4A4, SERPINB6, GLOD4, SORBS1, FGFR3, NEFH, APOB, CHRM3, RLN1, AKR7A2, CHMP4A, ACAA1, XBP1, PACSIN2, AHNAK2, CST3, ARHGAP6, ITGB4,
LIG1, CHST2, LDB3, PLOD2, GPD1L, A2M, ALDH4A1, NBEAL2, C1orf115, PLXNA1, CCNI, ATP5F1D, QKI, CDCA4, DKC1, EEF1A2, GATD3, CYTL1, TUBG1, LAGE3, PTPN18, RAB6B, SLC25A1, PBX1, HLA-DPA1,
KLK2, THOC7, CSF2RB, VPS4A, NFE2L2, HDAC6, FASN, MT1X, LRIG1, MT2A, TPM2, AKT1, TACC3, WIF1, ENTPD6, MYH11, COCH, COLGALT2, TPI1, FOXM1, LTBP2, STXBP2, GGA1, MT1HL1, VOPP1,
TRAPPC3, NANS, CLIP3, NUDCD3, COPG1, SIDT2, HLA-DRA, PLEKHB1, DCHS1, ZCCHC24, MTTP, REG1B, CNN1, ITPKB, SUCLG2, GSS, QDPR, DDX3Y, CD163, BRCA1, SMARCA4, GALNT10, TMEM35A, AKR7A3, SPAST,
ERBB2, USP9Y, AARS1, P2RY13, LEPR, DPYD, FCER1G, NTS, BCAS3, CPS1, DUSP22, MCM5, SLC39A4, APOL1, VIPR1, SEC61A1, HCLS1, PRF1, FOLH1B, LRRN3, TTLL12, JAG2, KARS1, CBR3, P4HB,
SMARCD2, CLSTN1, SPOCK1, LST1, CSF1R, THYN1, POMZP3, LGALS3BP, MME, CAD, TATDN2, SLC25A11, CYP2C9, FEZ1, DDB2, NES, EEF2, KIF18B, SF3B3, GRIA2, CRYL1, RPS17, SLC2A5, JAM2, TAL1

Decreased expression (249):
MAP7, SCGB2A1, KLF4, SFRP4, CCN2, RGCC, XIC, IFI44L, KLF6, CRK, PEG10, PALLD, CPM, CRABP2, CITED2, ABLIM1, ZKSCAN1, UCHL1, ATF3, DUSP1, TOX3, CST6, IFIT1, MYC, IFI27,
SLC38A1, TIMP3, CEACAM6, FABP5, CLDN4, LITAF, HSPA1A, RAB11FIP1, MYO1B, SPON1, MIR22HG, CA2, CCNA2, EMP1, TUBB2A, SCGB1D2, PLK2, GUSBP3, GDE1, OPN3, CFAP20, DUSP5, CDS1, PRSS23, MX1,
RHEBP1, SIX1, CLDN3, MCM2, TENT5A, GLIPR1, SPATS2L, THBS2, CCNG2, SCAF11, BTG1, OAT, CREB1, TCEAL9, RAB9A, PERP, NFKBIA, BEX4, PPP2CB, ATP6V1C1, DLG1, PLAU, EIF5, PPP1R15A, HDGFL3,
ADAM10, EXPH5, ITM2C, PAPSS2, INHBA, AKR1C2, HSPA2, CDK7, TACSTD2, FABP4, CD58, TMEM230, WSB1, DAPK1, SOWAHC, PKP2, RARRES2, MREG, KIF5B, ID2, HSPB8, CDH11, SCGB2A2, OSR2, F2RL1,
SRSF10, ESRP1, ITGA6, DUSP10, CSNK1A1, SLPI, HOXC6, RSAD2, TPD52, DEFB1, VAMP8, ATP6V1G1, CLDN7, PAWR, RTN4, KRT7, ADH1B, ASCL1, CNN3, AKR1C1, GLRX3, AKIRIN1, S100P, CLMN, RBM3,
MYCBP, COG7, CTSD, CTTN, ALDH3A2, CLCA4, SELENOT, MNAT1, CSTA, ITGBL1, GTF2A2, MYOF, LIMA1, IFIH1, RCHY1, SNAPC1, REL, S100A2, RND3, RC3H2, HOPX, POLR2K, H2BC5, MRPL13, TNFAIP6,
MLLT11, FHL2, BPGM, PTER, ISG15, NVL, TNFSF10, TRAM1, KLF9, SIK1, MBL2, RBMS1, IFT57, ETS2, ACOT13, ALDH1A1, GEM, CST1, SGCE, LRRC1, BLNK, SDC2, ZNF91, NCK2, TSC22D2,
SERPINB2, MYO6, GAL, KRT19, GPATCH8, OLFML2A, CASK, SAMD9, TXN, HERC6, AK1, MARCHF7, NLRP2, TNFAIP3, PHACTR2, SNAI2, DCN, SS18, BTG2, EHF, RRAGC, TGFBI, ZDHHC6, DSTN, CD52,
CTBP2, MRPL42, HCRTR1, MED6, KHDRBS3, TFAP2C, DDX3X, LPAR1, BMP2, LAMP3, USP7, RETREG1, NT5C2, AMOTL2, TAGLN, ELOC, MRPS28, B3GNT2, ARHGAP29, GRAMD2B, SHTN1, PPM1A, MGLL, EZR, RIOK3,
CYB5A, FOSB, RAB1A, CXCL1, YIPF5, NAA15, H2BC9, ADGRG2, CLDN8, GLTP, DDX60, GSR, TNIP1, WEE1, IFI44, BCAR3, ABCG2, CHMP1B, AHNAK, PRRG4, AKR1B10, ZNF195, HTATIP2, SLC39A8

Gene list: RIT1
Ras-like without CAAX 1. This gene encodes a member of a subfamily of Ras-related GTPases. The encoded protein is involved in regulating p38 MAPK-dependent signaling cascades related to cellular stress. This protein also cooperates with nerve growth factor to promote neuronal development and regeneration. Alternate splicing results in multiple transcript variants. [provided by RefSeq, Feb 2012] (NCBI Entrez Gene Database, 6016)
Link: https://ncbi.nlm.nih.gov/gene/6016
